# Eptifibatide

Organism: Homo sapiens
Source: Enrichr library Proteomics Drug Atlas 2023
Set type: proteins whose abundance changes after treatment with a compound
Resource: https://www.nature.com/articles/s41587-022-01539-0

Up-regulated or higher (147):
JADE1 FAT4 ZNF430 BCL9 USP54 ZNF777 TIPE1 TSR2 AUNIP NR2C1 DNAH12 KLHL18 SRF ZNF532 FAM193B ETV3 RNF4 FAM86B2 MZT2B AEBP2 DRC4 TNS3 CFAP97 AKAP6 CDCA7
HLA-B SOX12 DTX3L ELL3 ZNF92 CCDC85B FSTL3 AKT1S1 CEP89 ENOX2 SGMS1 RFK LCP1 PEX5 HS6ST1 DGCR2 ALDH1A1 RCAN1 SYN2 RHOQ ADIPOR1 KLHL2 SEMA3A CNTRL CARD10
PHC1 TRIR LRFN3 STARD3 CERK AMMECR1L FASTKD3 EPB41L1 IQCB1 PLEKHG5 ABCA7 FBXW8 NFATC3 SGSH RAB26 SYTL3 THAP9 GINS4 ELF4 FKRP ACTB SCLT1 SNRK PCGF5 KIF16B
PRR3 FCHO1 ZUP1 TSPAN15 TSC22D2 B2M PDZD11 EGR1 CCDC57 SYTL2 PPP1R15B F3 RELT BRSK2 ZNF217 CPA4 AZGP1 RBIS DUOX1 SLC6A8 SMAD1 FBXO46 GPD1 ABTB2 KIF1B
TIMM22 SETD5 SCARA3 PHLDB3 ERVMER34-1 DOLK UBE3D CLTB TAF1D COMMD6 LRRCC1 DBNL IFT70B TGFBR3 SLC25A39 FMNL1 ARHGEF28 PDE3B GATA6 SORT1 MAPDA RNF19B ANTKMT PPP2R2D PITX1
TET2 GATC ERCC6 RAPGEF5 CDC37L1 KAZN DUSP7 POLR2I USP18 KCTD21 CEP112 MARVELD3 TROAP PPP1R2B E2F7 SEMG1 THSD4 LRFN1 PTPRJ LMLN CLNS1A JAK2

Down-regulated or lower (144):
- ABHD3 (abhydrolase domain containing 3, phospholipase)
- ADAMTS7 (ADAM metallopeptidase with thrombospondin type 1 motif 7)
- ALG14 (ALG14 UDP-N-acetylglucosaminyltransferase subunit)
- ALG3 (ALG3 alpha-1,3- mannosyltransferase)
- APOE (apolipoprotein E)
- APOL2 (apolipoprotein L2)
- ARL6IP6 (ARF like GTPase 6 interacting protein 6)
- B4GALT3 (beta-1,4-galactosyltransferase 3)
- BAG4 (BAG cochaperone 4)
- BAK1 (BCL2 antagonist/killer 1)
- BHLHE40 (basic helix-loop-helix family member e40)
- BID (BH3 interacting domain death agonist)
- BORCS7 (BLOC-1 related complex subunit 7)
- BPTF (bromodomain PHD finger transcription factor)
- BRD10 (bromodomain containing 10)
- BRD9 (bromodomain containing 9)
- C4BPA (complement component 4 binding protein alpha)
- CCDC90B (coiled-coil domain containing 90B)
- CDK18 (cyclin dependent kinase 18)
- CDKN1A (cyclin dependent kinase inhibitor 1A)
- CDKN1B (cyclin dependent kinase inhibitor 1B)
- CEMIP (cell migration inducing hyaluronidase 1)
- CETN1 (centrin 1)
- CHST15 (carbohydrate sulfotransferase 15)
- CILP2 (cartilage intermediate layer protein 2)
- CKS1B (CDC28 protein kinase regulatory subunit 1B)
- CLSTN3 (calsyntenin 3)
- CREB3L2 (cAMP responsive element binding protein 3 like 2)
- CRIP2 (cysteine rich protein 2)
- CRTC3 (CREB regulated transcription coactivator 3)
- CSGALNACT2 (chondroitin sulfate N-acetylgalactosaminyltransferase 2)
- CSTF2 (cleavage stimulation factor subunit 2)
- DBI (diazepam binding inhibitor, acyl-CoA binding protein)
- DNAJC5 (DnaJ heat shock protein family (Hsp40) member C5)
- DNPEP (aspartyl aminopeptidase)
- EED (embryonic ectoderm development)
- EPN3 (epsin 3)
- ERG28 (ergosterol biosynthesis 28 homolog)
- F2 (coagulation factor II, thrombin)
- F5 (coagulation factor V)
- FBXL17 (F-box and leucine rich repeat protein 17)
- FBXW4 (F-box and WD repeat domain containing 4)
- FGFBP1 (fibroblast growth factor binding protein 1)
- FGFR1OP2 (FGFR1 oncogene partner 2)
- FGFR2 (fibroblast growth factor receptor 2)
- FGG (fibrinogen gamma chain)
- FRK (fyn related Src family tyrosine kinase)
- FTH1 (ferritin heavy chain 1)
- FTL (ferritin light chain)
- GDF15 (growth differentiation factor 15)
- GGACT (gamma-glutamylamine cyclotransferase)
- GLDC (glycine decarboxylase)
- GLRX (glutaredoxin)
- GNAQ (G protein subunit alpha q)
- GSE1 (Gse1 coiled-coil protein)
- GXYLT1 (glucoside xylosyltransferase 1)
- HACD2 (3-hydroxyacyl-CoA dehydratase 2)
- HAS3 (hyaluronan synthase 3)
- HBA1 (hemoglobin subunit alpha 1)
- HEXIM2 (HEXIM P-TEFb complex subunit 2)
- HMGB2 (high mobility group box 2)
- HSBP1 (heat shock factor binding protein 1)
- ICA1 (islet cell autoantigen 1)
- JOSD1 (Josephin domain containing 1)
- KLHL12 (kelch like family member 12)
- LAPTM4A (lysosomal protein transmembrane 4 alpha)
- LGALS1 (galectin 1)
- LGALS3 (galectin 3)
- LIME1 (Lck interacting transmembrane adaptor 1)
- LMBRD1 (LMBR1 domain containing 1)
- LRIG2 (leucine rich repeats and immunoglobulin like domains 2)
- LRP10 (LDL receptor related protein 10)
- MCFD2 (multiple coagulation factor deficiency 2, ER cargo receptor complex subunit)
- MED29 (mediator complex subunit 29)
- MROH6 (maestro heat like repeat family member 6)
- MSMO1 (methylsterol monooxygenase 1)
- MT1X (metallothionein 1X)
- MVP (major vault protein)
- NAT9 (N-acetyltransferase 9)
- NBR1 (NBR1 autophagy cargo receptor)
- NDFIP1 (Nedd4 family interacting protein 1)
- NDRG1 (N-myc downstream regulated 1)
- NDUFAB1 (NADH:ubiquinone oxidoreductase subunit AB1)
- NEK3 (NIMA related kinase 3)
- NOTCH3 (notch receptor 3)
- NR1H2 (nuclear receptor subfamily 1 group H member 2)
- NTSR1 (neurotensin receptor 1)
- NUCB2 (nucleobindin 2)
- OAF (out at first homolog)
- OASL (2'-5'-oligoadenylate synthetase like)
- PBXIP1 (PBX homeobox interacting protein 1)
- PCNX1 (pecanex 1)
- PDP2 (pyruvate dehydrogenase phosphatase catalytic subunit 2)
- PEX19 (peroxisomal biogenesis factor 19)
- PFKFB4 (6-phosphofructo-2-kinase/fructose-2,6-biphosphatase 4)
- PGPEP1 (pyroglutamyl-peptidase I)
- PIK3CD (phosphatidylinositol-4,5-bisphosphate 3-kinase catalytic subunit delta)
- PLAUR (plasminogen activator, urokinase receptor)
- PLEKHA3 (pleckstrin homology domain containing A3)
- POLR2M (RNA polymerase II subunit M)
- POM121C (POM121 transmembrane nucleoporin C)
- PRF1 (perforin 1)
- PRPF40B (pre-mRNA processing factor 40B)
- PTGES (prostaglandin E synthase)
- PTPRD (protein tyrosine phosphatase receptor type D)
- QTGAL (queuosine-tRNA galactosyltransferase)
- RAB40C (RAB40C, member RAS oncogene family)
- REPIN1 (replication initiator 1)
- RESF1 (retroelement silencing factor 1)
- RMDN2 (regulator of microtubule dynamics 2)
- S100A2 (S100 calcium binding protein A2)
- S100A6 (S100 calcium binding protein A6)
- SAMD12 (sterile alpha motif domain containing 12)
- SASH1 (SAM and SH3 domain containing 1)
- SERINC5 (serine incorporator 5)
- SIGIRR (single Ig and TIR domain containing)
- SLC39A4 (solute carrier family 39 member 4)
- SLFN5 (schlafen family member 5)
- SRR (serine racemase)
- SS18 (SS18 subunit of BAF chromatin remodeling complex)
- SULT1A3 (sulfotransferase family 1A member 3)
- SYK (spleen associated tyrosine kinase)
- TACSTD2 (tumor associated calcium signal transducer 2)
- TDRD9 (tudor domain containing 9)
- TFPT (TCF3 fusion partner)
- TIMP3 (TIMP metallopeptidase inhibitor 3)
- TMEM59 (transmembrane protein 59)
- TMEM63A (transmembrane protein 63A)
- TMEM87B (transmembrane protein 87B)
- TMOD2 (tropomodulin 2)
- TPM4 (tropomyosin 4)
- TPST1 (tyrosylprotein sulfotransferase 1)
- TSPAN3 (tetraspanin 3)
- TTLL4 (tubulin tyrosine ligase like 4)
- TTLL5 (tubulin tyrosine ligase like 5)
- UBTD1 (ubiquitin domain containing 1)
- UPF3A (UPF3A regulator of nonsense mediated mRNA decay)
- USP30 (ubiquitin specific peptidase 30)
- VAV1 (vav guanine nucleotide exchange factor 1)
- VCF1 (VCP nuclear cofactor family member 1)
- XTBD1 (XRN2 binding domain containing 1)
- ZMAT5 (zinc finger matrin-type 5)
- ZNF623 (zinc finger protein 623)
- ZNF646 (zinc finger protein 646)
